Organism: Homo sapiens
Source: Harmonizome dataset LINCS L1000 CMAP Signatures of Differentially Expressed Genes for Small Molecules
Set type: small molecule perturbation
Association: gene-small molecule associations by differential expression of gene following small molecule perturbation
Measurement: gene expression by L1000 assay

Increased expression (86):
1060P11.3 ANXA6 ASNS ATF3 BHLHE40 BPGM C6orf62 CALD1 CDC42BPA CDC42EP4 CHAC1 CXCL13 DDIT3 DDIT4 DNAJB1 DNAJB9 DNAJC10 DST DUSP2 EPAS1 F3 FAM3C FKBP14 FN1 GABRP
GADD45A GADD45B GARRE1 GLRX GSTA4 HERPUD1 HMGCS1 HMOX1 HSPA13 HSPA1A HSPA2 HSPA6 HSPH1 ICAM2 IER5 IFRD1 IGFBP2 IGHA1 IL2RB JMJD6 JUN KRT1 LDLR LOC100505650 LTF
MAFF MATN2 MSX1 NFATC3 NFIL3 NGRN PAN2 PAWR PDGFD PDIA5 PEG3 PLAT PPP1R15A PTPRK RGS1 RHOB S100P SCG5 SELENOP SERPINH1 SFN SFRP1 SIK1 SLC16A4 SLC2A3
SNAP25 SYT1 TBL1X TBX3 TRAC TRIB2 TRIB3 TSC22D3 TUBB2A VEGFA XIST

Decreased expression (68):
- PTGIS (prostaglandin I2 synthase)
- TF (transferrin)
- PTGS1 (prostaglandin-endoperoxide synthase 1)
- SCUBE2 (signal peptide, CUB domain and EGF like domain containing 2)
- SUV39H1 (SUV39H1 histone lysine methyltransferase)
- HLA-C (major histocompatibility complex, class I, C)
- IFRD2 (interferon related developmental regulator 2)
- GSTM3 (glutathione S-transferase mu 3)
- GSTA1 (glutathione S-transferase alpha 1)
- AKR1C2 (aldo-keto reductase family 1 member C2)
- PPIF (peptidylprolyl isomerase F)
- GREM1 (gremlin 1, DAN family BMP antagonist)
- PLAAT3 (phospholipase A and acyltransferase 3)
- HEXB (hexosaminidase subunit beta)
- PSMB8 (proteasome 20S subunit beta 8)
- GJA1 (gap junction protein alpha 1)
- DEPTOR (DEP domain containing MTOR interacting protein)
- FHL1 (four and a half LIM domains 1)
- GPX2 (glutathione peroxidase 2)
- FST (follistatin)
- TPSAB1 (tryptase alpha/beta 1)
- HMGCS2 (3-hydroxy-3-methylglutaryl-CoA synthase 2)
- ALCAM (activated leukocyte cell adhesion molecule)
- SLC1A1 (solute carrier family 1 member 1)
- CD200 (CD200 molecule)
- THBS1 (thrombospondin 1)
- LCN2 (lipocalin 2)
- DEFB1 (defensin beta 1)
- DTX4 (deltex E3 ubiquitin ligase 4)
- H4C3 (H4 clustered histone 3)
- BID (BH3 interacting domain death agonist)
- TFPI2 (tissue factor pathway inhibitor 2)
- CA2 (carbonic anhydrase 2)
- WTAP (WT1 associated protein)
- SESN1 (sestrin 1)
- THAP11 (THAP domain containing 11)
- AKR1C1 (aldo-keto reductase family 1 member C1)
- ADGRG6 (adhesion G protein-coupled receptor G6)
- STOM (stomatin)
- IL7R (interleukin 7 receptor)
- SLC6A8 (solute carrier family 6 member 8)
- ADRB2 (adrenoceptor beta 2)
- BST2 (bone marrow stromal cell antigen 2)
- BEX4 (brain expressed X-linked 4)
- RPS4Y1 (ribosomal protein S4 Y-linked 1)
- S100A8 (S100 calcium binding protein A8)
- EREG (epiregulin)
- HBB (hemoglobin subunit beta)
- PRKAR2B (protein kinase cAMP-dependent type II regulatory subunit beta)
- EIF5A (eukaryotic translation initiation factor 5A)
- ASCL1 (achaete-scute family bHLH transcription factor 1)
- BGN (biglycan)
- PRDX2 (peroxiredoxin 2)
- SPP1 (secreted phosphoprotein 1)
- CPE (carboxypeptidase E)
- MMP3 (matrix metallopeptidase 3)
- TPD52L1 (TPD52 like 1)
- LYZ (lysozyme)
- COL11A1 (collagen type XI alpha 1 chain)
- UGT2B28 (UDP glucuronosyltransferase family 2 member B28)
- SORL1 (sortilin related receptor 1)
- PLA2G2A (phospholipase A2 group IIA)
- SERPINA1 (serpin family A member 1)
- ALDH2 (aldehyde dehydrogenase 2 family member)
- VCAN (versican)
- PCP4 (Purkinje cell protein 4)
- THBS2 (thrombospondin 2)
- SERPINB9 (serpin family B member 9)

Gene list: BRD-A19500257_geldanamycin_MCF7_3_h_10_um
